Organism: Homo sapiens
Source: Enrichr library LINCS L1000 Chem Pert
Set type: genes differentially expressed after treatment with a drug or compound
Resource: https://clue.io/

Up-regulated or higher (133):
- AAK1 (AP2 associated kinase 1)
- ABHD5 (abhydrolase domain containing 5, lysophosphatidic acid acyltransferase)
- ACSBG1 (acyl-CoA synthetase bubblegum family member 1)
- ADH5 (alcohol dehydrogenase 5 (class III), chi polypeptide)
- AGO2 (argonaute RISC catalytic component 2)
- AHNAK (AHNAK nucleoprotein)
- AICDA (activation induced cytidine deaminase)
- ANKMY1 (ankyrin repeat and MYND domain containing 1)
- ANP32A (acidic nuclear phosphoprotein 32 family member A)
- APBA1 (amyloid beta precursor protein binding family A member 1)
- APEH (acylaminoacyl-peptide hydrolase)
- APOBEC3A (apolipoprotein B mRNA editing enzyme catalytic subunit 3A)
- APOBEC3B (apolipoprotein B mRNA editing enzyme catalytic subunit 3B)
- AQP1 (aquaporin 1 (Colton blood group))
- ARHGAP19 (Rho GTPase activating protein 19)
- ARHGAP25 (Rho GTPase activating protein 25)
- ARID5B (AT-rich interaction domain 5B)
- ASAP3 (ArfGAP with SH3 domain, ankyrin repeat and PH domain 3)
- ASB4 (ankyrin repeat and SOCS box containing 4)
- ASIC2 (acid sensing ion channel subunit 2)
- ATP1A1 (ATPase Na+/K+ transporting subunit alpha 1)
- ATP6V0C (ATPase H+ transporting V0 subunit c)
- ATP6V0E1 (ATPase H+ transporting V0 subunit e1)
- ATXN2L (ataxin 2 like)
- ATXN7L1 (ataxin 7 like 1)
- BAHD1 (bromo adjacent homology domain containing 1)
- BCAT1 (branched chain amino acid transaminase 1)
- BCKDK (branched chain keto acid dehydrogenase kinase)
- BCL2L10 (BCL2 like 10)
- BLNK (B cell linker)
- BLOC1S1 (biogenesis of lysosomal organelles complex 1 subunit 1)
- BMP10 (bone morphogenetic protein 10)
- C1orf35 (chromosome 1 open reading frame 35)
- C5 (complement C5)
- CACNB1 (calcium voltage-gated channel auxiliary subunit beta 1)
- CACNB2 (calcium voltage-gated channel auxiliary subunit beta 2)
- CASP10 (caspase 10)
- CAV1 (caveolin 1)
- CAV2 (caveolin 2)
- CCDC106 (coiled-coil domain containing 106)
- CCHCR1 (coiled-coil alpha-helical rod protein 1)
- CCND1 (cyclin D1)
- CD6 (CD6 molecule)
- CDKN1C (cyclin dependent kinase inhibitor 1C)
- CDV3 (CDV3 homolog)
- CENPM (centromere protein M)
- CERS4 (ceramide synthase 4)
- CGREF1 (cell growth regulator with EF-hand domain 1)
- CLDN7 (claudin 7)
- CMPK1 (cytidine/uridine monophosphate kinase 1)
- CNOT8 (CCR4-NOT transcription complex subunit 8)
- COL1A1 (collagen type I alpha 1 chain)
- CPNE3 (copine 3)
- CTRB2 (chymotrypsinogen B2)
- CYP2R1 (cytochrome P450 family 2 subfamily R member 1)
- CYP3A43 (cytochrome P450 family 3 subfamily A member 43)
- DENR (density regulated re-initiation and release factor)
- DHRS12 (dehydrogenase/reductase 12)
- DHRS7 (dehydrogenase/reductase 7)
- DKK3 (dickkopf Wnt signaling pathway inhibitor 3)
- DLEC1 (DLEC1 cilia and flagella associated protein)
- DNAI2 (dynein axonemal intermediate chain 2)
- DNTTIP2 (deoxynucleotidyltransferase terminal interacting protein 2)
- DRD1 (dopamine receptor D1)
- EDEM3 (ER degradation enhancing alpha-mannosidase like protein 3)
- EHD1 (EH domain containing 1)
- EHMT1 (euchromatic histone lysine methyltransferase 1)
- EIF4B (eukaryotic translation initiation factor 4B)
- EMC7 (ER membrane protein complex subunit 7)
- EPB41L3 (erythrocyte membrane protein band 4.1 like 3)
- EPOR (erythropoietin receptor)
- EPS8 (EGFR pathway substrate 8, signaling adaptor)
- ERG (ETS transcription factor ERG)
- FAM149B1 (family with sequence similarity 149 member B1)
- FBXL12 (F-box and leucine rich repeat protein 12)
- FOXG1 (forkhead box G1)
- GCAT (glycine C-acetyltransferase)
- GOLGB1 (golgin B1)
- GUCY1B1 (guanylate cyclase 1 soluble subunit beta 1)
- H2BC21 (H2B clustered histone 21)
- HDC (histidine decarboxylase)
- HESX1 (HESX homeobox 1)
- HIF1A (hypoxia inducible factor 1 subunit alpha)
- HNRNPH2 (heterogeneous nuclear ribonucleoprotein H2)
- HOXB8 (homeobox B8)
- IDH2 (isocitrate dehydrogenase (NADP(+)) 2)
- IFNA2 (interferon alpha 2)
- ILK (integrin linked kinase)
- ITGB3 (integrin subunit beta 3)
- NPBWR2 (neuropeptides B and W receptor 2)
- NPRL2 (NPR2 like, GATOR1 complex subunit)
- NR2F6 (nuclear receptor subfamily 2 group F member 6)
- NXT1 (nuclear transport factor 2 like export factor 1)
- PHKB (phosphorylase kinase regulatory subunit beta)
- PLCB3 (phospholipase C beta 3)
- PLXND1 (plexin D1)
- PMP22 (peripheral myelin protein 22)
- PMPCA (peptidase, mitochondrial processing subunit alpha)
- PNLIPRP2 (pancreatic lipase related protein 2 (gene/pseudogene))
- POLR1HASP (POLR1H antisense, pseudogene)
- PRKAG2 (protein kinase AMP-activated non-catalytic subunit gamma 2)
- PRKAR1A (protein kinase cAMP-dependent type I regulatory subunit alpha)
- RARB (retinoic acid receptor beta)
- REX1BD (required for excision 1-B domain containing)
- RFC5 (replication factor C subunit 5)
- RUVBL1 (RuvB like AAA ATPase 1)
- SGF29 (SAGA complex associated factor 29)
- SOX11 (SRY-box transcription factor 11)
- SPR (sepiapterin reductase)
- ST3GAL6 (ST3 beta-galactoside alpha-2,3-sialyltransferase 6)
- STX1A (syntaxin 1A)
- TMCO1 (transmembrane and coiled-coil domains 1)
- TWF2 (twinfilin actin binding protein 2)
- VAV3 (vav guanine nucleotide exchange factor 3)
- VIPAS39 (VPS33B interacting protein, apical-basolateral polarity regulator, spe-39 homolog)
- XBP1 (X-box binding protein 1)
- ZNF287 (zinc finger protein 287)
- ZNF783 (zinc finger protein 783)
- ZNF787 (zinc finger protein 787)
- ZNF839 (zinc finger protein 839)
- ZNF84 (zinc finger protein 84)
- ZNF93 (zinc finger protein 93)
- ZNHIT1 (zinc finger HIT-type containing 1)
- ZNHIT2 (zinc finger HIT-type containing 2)
- ZNHIT3 (zinc finger HIT-type containing 3)
- ZNRF4 (zinc and ring finger 4)
- ZP2 (zona pellucida glycoprotein 2)
- ZPBP (zona pellucida binding protein)
- ZRSR2 (zinc finger CCCH-type, RNA binding motif and serine/arginine rich 2)
- ZSCAN12 (zinc finger and SCAN domain containing 12)
- ZSCAN16 (zinc finger and SCAN domain containing 16)
- ZYX (zyxin)
- ZZEF1 (zinc finger ZZ-type and EF-hand domain containing 1)

Down-regulated or lower (40):
ABCG1, ACLY, ACOX1, ASPH, ATP2B2, CALCRL, CDK10, CLEC1B, COPZ2, COX7A2, COX7B, CYP2E1, DPY19L2P2, ECPAS, EED, FPGS, GJB3, GNG5, IGFBP6, IL12A, INTS9, KATNA1, KIAA0319L, LHX1, MEAK7,
NR0B1, NR0B2, NRIP3, PGGT1B, PPP2R5B, PRAF2, RBKS, SMYD3, SYTL2, TBC1D1, TCF12, TGM2, TIMM9, TMEM109, YRDC

Gene set: CPC006 RMGI 6H-phorbol-12-myristate-13-acetate (pma)-10.0
